Organism: Homo sapiens
Source: Enrichr library LINCS L1000 Chem Pert
Set type: genes differentially expressed after treatment with a drug or compound
Resource: https://clue.io/

Up-regulated or higher (126):
- AASS (aminoadipate-semialdehyde synthase)
- ABCA4 (ATP binding cassette subfamily A member 4)
- ACO2 (aconitase 2)
- ACVR1 (activin A receptor type 1)
- ADCY2 (adenylate cyclase 2)
- ADH5 (alcohol dehydrogenase 5 (class III), chi polypeptide)
- AGO2 (argonaute RISC catalytic component 2)
- AKT1 (AKT serine/threonine kinase 1)
- ANP32A (acidic nuclear phosphoprotein 32 family member A)
- ANXA4 (annexin A4)
- AP3D1 (adaptor related protein complex 3 subunit delta 1)
- APC2 (APC regulator of Wnt signaling pathway 2)
- APEH (acylaminoacyl-peptide hydrolase)
- APOC1 (apolipoprotein C1)
- ARHGAP19 (Rho GTPase activating protein 19)
- ARHGAP22 (Rho GTPase activating protein 22)
- ARHGEF3 (Rho guanine nucleotide exchange factor 3)
- ASPH (aspartate beta-hydroxylase)
- ATP11A (ATPase phospholipid transporting 11A)
- ATP6V0E1 (ATPase H+ transporting V0 subunit e1)
- ATXN10 (ataxin 10)
- BIRC2 (baculoviral IAP repeat containing 2)
- BMAL1 (basic helix-loop-helix ARNT like 1)
- BTD (biotinidase)
- BUB1 (BUB1 mitotic checkpoint serine/threonine kinase)
- C19orf53 (chromosome 19 open reading frame 53)
- CALM3 (calmodulin 3)
- CAMTA1 (calmodulin binding transcription activator 1)
- CASP6 (caspase 6)
- CCDC144A (coiled-coil domain containing 144A)
- CCKBR (cholecystokinin B receptor)
- CCL25 (C-C motif chemokine ligand 25)
- CD300A (CD300a molecule)
- CD44 (CD44 molecule (IN blood group))
- CD55 (CD55 molecule (Cromer blood group))
- CDH3 (cadherin 3)
- CDKN2D (cyclin dependent kinase inhibitor 2D)
- CEP76 (centrosomal protein 76)
- CETN1 (centrin 1)
- CFAP68 (cilia and flagella associated protein 68)
- CHRNA3 (cholinergic receptor nicotinic alpha 3 subunit)
- CILP (cartilage intermediate layer protein)
- CLCNKB (chloride voltage-gated channel Kb)
- CLDN7 (claudin 7)
- COCH (cochlin)
- COLGALT2 (collagen beta(1-O)galactosyltransferase 2)
- COPZ2 (coat protein complex I subunit zeta 2)
- CPD (carboxypeptidase D)
- CYLD (CYLD lysine 63 deubiquitinase)
- DCAF11 (DDB1 and CUL4 associated factor 11)
- DHRS7 (dehydrogenase/reductase 7)
- DPYSL4 (dihydropyrimidinase like 4)
- EIF3M (eukaryotic translation initiation factor 3 subunit M)
- EN1 (engrailed homeobox 1)
- EPS8L2 (EPS8 signaling adaptor L2)
- ERAL1 (Era like 12S mitochondrial rRNA chaperone 1)
- EXOSC9 (exosome component 9)
- FAIM (Fas apoptotic inhibitory molecule)
- FAM234B (family with sequence similarity 234 member B)
- FBXL12 (F-box and leucine rich repeat protein 12)
- FLJ42627 (uncharacterized LOC645644)
- FOSL2 (FOS like 2, AP-1 transcription factor subunit)
- FOXC2 (forkhead box C2)
- FOXG1 (forkhead box G1)
- FPGS (folylpolyglutamate synthase)
- GADD45B (growth arrest and DNA damage inducible beta)
- GHR (growth hormone receptor)
- GPATCH1 (G-patch domain containing 1)
- GRN (granulin precursor)
- GTF2H2B (general transcription factor IIH subunit 2B (pseudogene))
- GTF2H3 (general transcription factor IIH subunit 3)
- HLA-DRA (major histocompatibility complex, class II, DR alpha)
- HLF (HLF transcription factor, PAR bZIP family member)
- HNRNPH2 (heterogeneous nuclear ribonucleoprotein H2)
- HNRNPH3 (heterogeneous nuclear ribonucleoprotein H3)
- HOMER2 (homer scaffold protein 2)
- HS3ST3A1 (heparan sulfate-glucosamine 3-sulfotransferase 3A1)
- HTR5A (5-hydroxytryptamine receptor 5A)
- IFNA2 (interferon alpha 2)
- IFT122 (intraflagellar transport 122)
- IGF1R (insulin like growth factor 1 receptor)
- INF2 (inverted formin 2)
- ING1 (inhibitor of growth family member 1)
- ITGA4 (integrin subunit alpha 4)
- ITGB3BP (integrin subunit beta 3 binding protein)
- JPT2 (Jupiter microtubule associated homolog 2)
- KATNA1 (katanin catalytic subunit A1)
- KIR2DS5 (killer cell immunoglobulin like receptor, two Ig domains and short cytoplasmic tail 5)
- KLHL21 (kelch like family member 21)
- MPC2 (mitochondrial pyruvate carrier 2)
- MPIG6B (megakaryocyte and platelet inhibitory receptor G6b)
- NALF2 (NALCN channel auxiliary factor 2)
- NKAPD1 (NKAP domain containing 1)
- NOSIP (nitric oxide synthase interacting protein)
- NPRL3 (NPR3 like, GATOR1 complex subunit)
- NQO2 (N-ribosyldihydronicotinamide:quinone dehydrogenase 2)
- NR0B2 (nuclear receptor subfamily 0 group B member 2)
- NUDT21 (nudix hydrolase 21)
- NUP42 (nucleoporin 42)
- PAX4 (paired box 4)
- PCLAF (PCNA clamp associated factor)
- PDGFRA (platelet derived growth factor receptor alpha)
- PKP3 (plakophilin 3)
- PLCE1 (phospholipase C epsilon 1)
- PLS1 (plastin 1)
- PLXNA1 (plexin A1)
- PROM1 (prominin 1)
- PRX (periaxin)
- PSMB8 (proteasome 20S subunit beta 8)
- PTN (pleiotrophin)
- PWP1 (PWP1 homolog, endonuclein)
- RAP1GAP (RAP1 GTPase activating protein)
- RFPL2 (ret finger protein like 2)
- RHOV (ras homolog family member V)
- RPL18 (ribosomal protein L18)
- SIRT3 (sirtuin 3)
- SLC30A10 (solute carrier family 30 member 10)
- STAMBP (STAM binding protein)
- STIMATE (STIM activating enhancer)
- TANK (TRAF family member associated NFKB activator)
- TBC1D1 (TBC1 domain family member 1)
- TCP11L1 (t-complex 11 like 1)
- TLCD3A (TLC domain containing 3A)
- TRIM13 (tripartite motif containing 13)
- WASHC3 (WASH complex subunit 3)
- ZC3H7B (zinc finger CCCH-type containing 7B)

Down-regulated or lower (34):
PHC1, EID1, CBLB, APOOL, API5, KYAT3, COX7A2, GP9, GFI1B, GATA3, COPS8, CDK1, GM2A, NPM1, NPM3, CLOCK, PDE4DIP, ALDH3A1, DAXX, COX7B, CRB1, ACO2, DICER1, MELK, ZNF91,
ADCK2, ZNF862, JMJD6, INAVA, ZNF821, ANKRD2, NMT1, DNAJC9, CUL5

Gene set: CPC012 HCC515 6H-vu0410183-2-10.0
